Organism: Homo sapiens
Source: Enrichr library LINCS L1000 Chem Pert Consensus Sigs
Set type: genes differentially expressed after treatment with a drug or compound
Resource: https://maayanlab.cloud/sigcom-lincs/#/Download

Up-regulated or higher (245):
MYL6B, ABLIM1, HSPA6, MT1G, FGFBP1, HBB, SPINT2, CST3, NPDC1, RNPS1, GASK1B, TNNC1, PAX6, PAN2, FPGS, ENPP2, ITGAE, EXT1, NT5DC2, FSTL3, GAB2, AGPAT2, TNNT1, CLU, CCDC85B,
C2CD5, PTK7, RND1, CREBBP, FXYD1, KMT5B, PSTPIP2, MEIS2, RAD23B, PSIP1, HSPG2, HOXB6, DNAJA3, TTN, KRT6A, TCN1, CSRP2, BSG, COL4A5, LRIG1, NEDD9, NFATC3, SMC1A, MGAM, EIF4H,
SFRP1, CSRP1, SCD5, S100A8, PLCB1, F3, DBP, IFITM2, PLXNA2, MTCL1, DNAJB1, F2R, VPS72, SH3YL1, TPM2, PFKM, FZD2, IFITM1, SERTAD2, CLK4, PCMTD2, NARS2, PAX5, RHOB, PAXIP1,
ETS2, RERE, TARP, PGGHG, PAK1, MRPS16, STAT6, GSN, LGALS3BP, TNIP1, MSL1, SMC6, MAML1, MEIS1, DYSF, HPGD, MEX3D, MYOF, STC2, CA12, BMP4, RHOD, CD151, CAMK2N1, PACSIN2,
TPD52L1, ABI2, TNNI2, GSTA4, ASAP2, KRT18, SOX17, G6PD, TCL1A, ADGRE1, STAB1, RAB11FIP1, HOOK2, DSTN, GJA1, PTP4A3, PGD, TGFBR2, PLK2, CXCL14, IER2, ALDH1A1, KRT7, ITGB1BP1, CD81,
CDK7, RBP1, PUM2, MET, COCH, IGFBP2, ZNF117, PILRB, GABRP, CKM, UPF1, OS9, PEG10, CLDN4, PLVAP, PANK2, ARHGDIB, SNRK, FXYD3, KANK1, RGS5, CDH3, A2M, EPCAM, ZFP36L1,
STK38, SETD5, GPI, POLR2I, PYCARD, AUTS2, SCGB2A1, SRRM2, CLCA2, SPARCL1, SEC14L1, PRPF19, RFTN1, ALDH1A3, PLAT, TACSTD2, ACTN4, PRMT1, EFEMP1, MECOM, NQO1, ITGB4, ENG, ZNF146, MGP,
LMO3, AKR1C3, LTF, TESC, KDM5C, TSPAN14, IKZF1, NXN, MAPK13, SCEL, GPRC5B, SOX11, IFITM3, MYO7A, GSTP1, MT1E, EPHA2, EPHB2, TNF, ZDHHC11, MT2A, ARF3, VWF, TJP2, HILPDA,
KRT16, DNM1L, ZNF516, AKR1C2, SLPI, TLK2, ANXA3, CAVIN2, STK38L, MYBPC1, MED13L, ALG8, VEGFA, ADAM9, SINHCAF, PODXL, APMAP, SMARCC2, NPY1R, GPATCH8, TPD52L2, ACSL1, EMX2, FABP7, CLIC3,
IGFBP6, FBN2, PAWR, PGC, SLC2A5, PHLDA1, FBXO11, S100A14, SERPINA1, MACF1, TMEM230, SNRPB, NPIPB3, MT1HL1, PPL, CDC42EP4, AKR1C1, TUT4, MT1H, ABCC5

Down-regulated or lower (246):
KDM5D, DNAJC15, SLC1A1, LRRC15, PMM2, TENT5C, MCUB, STEAP1, LAP3, MAGEA3, PPP1R3C, SUPV3L1, PAEP, CTSK, CSGALNACT1, ADAMDEC1, RNASE6, EPHX2, DEFB1, PMEPA1, MUC16, ITM2C, YWHAB, TMEM255A, PROM1,
FAM114A1, MX1, CLEC2B, STC1, SGK1, HSD17B11, TFRC, HEATR1, KIF1A, PLGRKT, DDX3Y, BHLHE41, NDNF, RARRES1, ABCG2, FECH, SYNC, CLGN, TFPI2, INSIG1, PCTP, PDGFRA, ZNF586, LRRC19, CTNNB1,
MLLT3, EIF3G, JOSD1, ERAP1, CRYBG3, HOXD1, IFI44L, SHLD2, THBS2, ATP2B1, SATB2, PIP4K2A, ENPP1, SRSF6, TFPI, ZC3HAV1, CPE, IFI6, GATM, CALCA, NLGN4X, EIF1AY, MDFIC, LIMCH1, NPTX2,
MS4A4A, HERC5, GSTZ1, PPP2R3C, PRKCA, LY75, CAST, ATF3, PRKD3, RPS4Y1, SRPRB, UFM1, COL6A2, ANXA5, HMGCS1, MAB21L2, ADAMTS1, NT5E, SLAMF7, PSD3, ATP1B3, CIB1, MT1M, AMIGO2, GNG11,
RAPGEF2, TSPAN8, MAGEA6, ACSBG1, CTSS, PRDX4, ADAM28, SLC4A4, NRIP3, PIM2, SNAI2, NAP1L3, SKAP2, GREM1, CTSO, AQP8, ME1, GAS1, FOSB, ISG15, SC5D, HMGN3, SAR1A, PON2, ARMCX6,
ACOT9, SARAF, LSM5, TUBB2A, PPP1R13B, FABP1, YWHAZ, BCHE, XPO7, NKX3-1, DEGS1, MAP7, SSPN, IL6R, KIF5C, ZFPM2, MX2, SPON2, RBM34, NVL, CDC42SE1, BICC1, CXCL9, USP9Y, HEPH,
OAT, ILF2, CFH, COPG1, SLC50A1, RPIA, STK17A, MAF, PIR, RGS1, CDC5L, ZSCAN18, GMPR, QPCT, TPD52, CPM, TSC22D2, PPARG, MS4A12, SLC39A8, PDE4B, FRZB, PMP22, CHL1, DUSP5,
HSD17B2, TNFAIP6, LEFTY1, COLEC12, MXRA5, PRPS2, EVI2A, MLF1, C1QBP, IFI44, MFSD1, ADIRF, PDE1A, BMP6, COL10A1, NDN, RNF138, PXMP2, CP, KIF13B, VIM, FTH1, EGR3, CD44, PTP4A2,
TNFRSF17, CYBA, EMP3, HNRNPL, RUNX3, DNAJC6, RAB21, PTPRC, PPIP5K2, CLIC4, FST, CHFR, KLF6, NR4A2, LXN, ZCCHC24, BAD, COLEC11, UGT2B17, VAMP1, SNX10, PIN1, DOK5, NRCAM, RND3,
CDH19, CXCL8, HERC6, NME5, TMEM45A, MMP1, FBXL12, CASP4, ALCAM, LITAF, EIF5A, TNC, UROD, FCGBP, PAPSS2, HSPA8, PPP2R2B, HLTF, CIAPIN1, DPYSL3, GPR137B

Set: KU-C104228
